# Garlic Extract Fruarg Lipopolysaccharide-Induced GSE87531 1

Organism: Mus musculus
Source: Enrichr library RNAseq Automatic GEO Signatures Mouse
Set type: genes differentially expressed between conditions of a GEO RNA-seq study

Up-regulated or higher (250):
Focad, Kctd12, Csrnp1, Gsap, Clec4e, Rassf1, Daxx, Hmox1, Ubb, Igtp, Oas3, Oas1g, Gbp5, Tnf, Procr, Pnp, Usp18, Dcbld2, Birc3, Ccl12, Tnfrsf1b, Tapbp, Slfn4, Ly9, Ccng2,
Ninj1, Ikbke, Ptpn14, H2-K1, Blvrb, Ier3, Traf1, Zfp811, Lcn2, Oas1b, Apol9a, Ptch1, Gbp7, Ccrl2, Cxcl10, Mllt6, Icam1, Gadd45g, Parp10, Ddit3, Cpd, Nfkbiz, Osbpl3, Zc3h12c, Gfpt1,
Slc31a2, C9orf72, Irf7, Abcb1a, Hrc, Nrp2, Txnrd1, Il4ra, Isg15, Zdhhc18, Gbp2, Mcoln2, Serpinb9, Il15, Cmpk2, Hp, St3gal1, Tnfaip3, Skil, Slc43a3, Ifit1, P4ha1, Malt1, Met, C3,
Gvin-ps2, Stat3, Slc25a37, Dusp1, Itgb7, Nupr1, Dnmt3l, Bcl2a1b, Nfkb1, Rilpl1, Smox, Pik3r5, Slamf7, Gsr, Psmb10, Rapgef2, Gm12250, Ifit2, Nlrp3, Nos2, N4bp1, Gbp9, Tnip1, Gbp3, Tm9sf4,
Irf1, Ehd1, Heca, Hdc, Stx11, Trex1, Fam20c, Psmb8, Vnn3, Saa3, Cd40, Il6, Plod2, Ccl9, Gde1, Gpr84, Hsp90aa1, Hspa4l, Crim1, Cdkn1a, Slc2a1, Mtmr14, Pgk1-rs7, Atp13a4, Zc3hav1, Rsad2,
Bnip3, Plpp1, Bcl2l11, Samhd1, Apol9b, Ak4, Cxcl2, Slfn5, Cflar, Tbc1d9, Oasl1, Tnip3, Ntng2, Pim1, Jmjd6, Mdm2, Ifrd1, Casp4, H2-T23, Tes, Ubb-ps, Trafd1, Mx1, Psmb9, Mx2,
Tyk2, Abcc1, H2-Q4, Rasgef1b, Cfb, Cd14, Rassf4, Sdc4, Fas, Marco, Ccl7, Gch1, Arhgap22, Ccl3, Nfkb2, Tiparp, Slfn2, Srxn1, Yju2, Ccl2, Tor3a, Dtx3l, Slpi, Syk, Whamm,
Ptgs2, Pde4b, Riox2, Tap1, Slc15a3, Tuba1a, Bcl2a1d, Sod2, Tarm1, Mxd1, Rhoc, Sqstm1, Ccl5, Arel1, Acod1, Mafk, Aqp9, H2-D1, Ms4a6c, Stat2, Tlr2, Slc28a2, Slc16a3, Slc11a2, Ubc,
Cd274, Igf2bp2, Rnf213, Parp14, Rnf135, Pgm2, Klf6, Irgm2, Ms4a6d, Sp140, Jak2, Tma16, Aoah, Hcar2, Il1b, Slc7a11, Ifit3, Ccl4, Slc22a4, Il1a, Carhsp1, H2-T22, Psme2, Ddx60, Rnf19b,
Plk2, Csprs, Ampd3, Xaf1, AC133103.1, Ppfibp2, Slamf8, Atf3, Cyria, Helz2, Nfkbia, Pvr, Bst2, Ero1a, Rgl1, Tmem140, Rnf149, Oas1a, Cp, Rab11fip1, Isg20, Tent5c, Gm7609, Grap

Down-regulated or lower (250):
Srm, Tacc1, Asf1b, Pimreg, Rcbtb2, Fancd2, Itgax, Cbx5, H2ax, Reps2, Kif11, Il1rl1, St6gal1, Ska2, Hmgn2, H2bc11, Zranb3, Nup85, Abca6, Cdc42ep3, Pbk, Rrm1, Atp6v0d2, Rrp1b, Birc5,
Clcc1, Dab2, Nceh1, H3c8, Fbxw4, Rasgrp3, Slc37a2, Nuf2, Gm19680, Fkbp4, Eepd1, Mgst3, 2310002L09Rik, Cxcr4, Fads1, Rassf2, Ccnb2, H4c11, Ipcef1, Efr3b, Asb10, Arhgap19, Kdm2b, Olfm1, S100a4,
Gpr162, Uhrf1, Klhl6, Msh6, Mybl2, Aurkb, Gpd1l, Slc46a3, H4c6, Ncaph, Prkar2a, Tgfbr2, Mxd4, Hip1, Dkc1, Hmgn1, Kifc3, Vps13c, S1pr1, Ckb, Cdc6, Mef2c, Nfam1, Lrrc14b, Tspan4,
Mrc1, Adcy7, Mctp1, BC021767, H3c2, Rnase4, Mcm5, Bzw2, Cnr2, H2az1, Cd93, Kdr, Stmn1, Glod4, C1qc, Plau, Mrpl12, Gtf2i, Glo1, Spc25, Sesn1, Etv5, Nav2, Atad5, Atp1a3,
Cerk, Lyz2, Khk, Bambi, Lyl1, Prkch, Rad51ap1, Rasa3, Irag2, Rrm2, Cenpe, Mboat1, Tpcn1, Rassf5, Sgo1, Cenpa, L2hgdh, Adss1, Itga6, Gnptab, Snx24, Eno3, Mcm2, Smc2, H2bc21,
Mcm4, Kcne3, Prps2, H1f5, Riox1, Sipa1l1, Fcgr3, Dok2, Prdx3, Fasn, Bckdk, Cdc20, St8sia4, Susd3, Aspm, Apex1, Exo1, Rab3il1, Ncapg, Dock1, Pld4, Cd200r1, Nrros, H2bc14, Tmem154,
Bub1b, Top2b, Ank, Ddah1, Elovl7, Gpr183, Kif20a, Kif23, Abcd2, H2bc7, Gask1b, Pald1, Mdh1, H3c6, Cenpf, Rgs2, Ptgs1, H2bc22, Gm7206, Lbh, Mvb12b, Prim1, Il18rap, Tmem158, H2bc3,
Cdca7, Elapor2, Fat3, Mertk, Dnajc9, Spag5, Tfdp1, Aurka, Slc7a5, H3c1, Ppat, Aph1c, Rgs18, Cd33, Lratd2, Pros1, Hells, Haus4, Anln, Cebpa, Cytip, Clspn, Pclaf, H2bc18, Hdac9,
Gatm, Dusp7, Rnasel, Nusap1, Nefh, Kctd12b, Nt5dc2, Lbr, Mrpl42, Tmem273, Ccnd1, Selenop, Gmpr, H3c7, Camk1, Arsb, Parp1, Deptor, 2900026A02Rik, Tnfsf13, Ccna2, Cdk1, H2bc12, Rin2, Mthfd1,
P2ry1, Pdxk, H2bc24, Otulinl, Sptssa, Cdca7l, Mki67, Parvg, Cep55, Eif1ad, Timp2, Tacc3, Acat1, Tmem144, Ints10, Top2a, Cdca3, Dgkg, Ect2, Mcm3, Ptms, Plcb2, Suclg2, Dtymk, Bmf

Study: GSE87531
